# CPC017 A549 24H-digitoxin-10.0

Organism: Homo sapiens
Source: Enrichr library LINCS L1000 Chem Pert
Set type: genes differentially expressed after treatment with a drug or compound
Resource: https://clue.io/

Up-regulated or higher (146):
- ABCE1 (ATP binding cassette subfamily E member 1)
- ABCF2 (ATP binding cassette subfamily F member 2)
- ABI2 (abl interactor 2)
- ACSBG1 (acyl-CoA synthetase bubblegum family member 1)
- ADCYAP1 (adenylate cyclase activating polypeptide 1)
- AKIRIN2-AS1
- AKR1A1 (aldo-keto reductase family 1 member A1)
- AKR1B1 (aldo-keto reductase family 1 member B)
- AMDHD2 (amidohydrolase domain containing 2)
- ANGPTL2 (angiopoietin like 2)
- ANKRD10 (ankyrin repeat domain 10)
- ANXA4 (annexin A4)
- AP2S1 (adaptor related protein complex 2 subunit sigma 1)
- APBB1 (amyloid beta precursor protein binding family B member 1)
- APOO (apolipoprotein O)
- AQP1 (aquaporin 1 (Colton blood group))
- ARHGAP28 (Rho GTPase activating protein 28)
- ARHGAP33 (Rho GTPase activating protein 33)
- ARHGAP35 (Rho GTPase activating protein 35)
- ASIC2 (acid sensing ion channel subunit 2)
- ATP11A (ATPase phospholipid transporting 11A)
- ATP6V0A1 (ATPase H+ transporting V0 subunit a1)
- AURKA (aurora kinase A)
- BAP1 (BRCA1 associated deubiquitinase 1)
- BBX (BBX high mobility group box domain containing)
- BCLAF1 (BCL2 associated transcription factor 1)
- C11orf71 (chromosome 11 open reading frame 71)
- C1QA (complement C1q A chain)
- C1QB (complement C1q B chain)
- CA4 (carbonic anhydrase 4)
- CACNG5 (calcium voltage-gated channel auxiliary subunit gamma 5)
- CALD1 (caldesmon 1)
- CAPN10 (calpain 10)
- CASP10 (caspase 10)
- CBFA2T2 (CBFA2/RUNX1 partner transcriptional co-repressor 2)
- CCDC59 (coiled-coil domain containing 59)
- CCND2 (cyclin D2)
- CCND3 (cyclin D3)
- CCR9 (C-C motif chemokine receptor 9)
- CD44 (CD44 molecule (IN blood group))
- CEP72 (centrosomal protein 72)
- CETN1 (centrin 1)
- CH25H (cholesterol 25-hydroxylase)
- CHD8 (chromodomain helicase DNA binding protein 8)
- CHGA (chromogranin A)
- CHML (CHM like Rab escort protein)
- CKB (creatine kinase B)
- CLCN3 (Cl-/H+ antiporter 3)
- CLCNKB (chloride voltage-gated channel Kb)
- CLTB (clathrin light chain B)
- CNTNAP2 (contactin associated protein 2)
- COG5 (component of oligomeric golgi complex 5)
- CPSF6 (cleavage and polyadenylation specific factor 6)
- CSNK2A1 (casein kinase 2 alpha 1)
- CST8 (cystatin 8)
- CTBP1 (C-terminal binding protein 1)
- CYP46A1 (cytochrome P450 family 46 subfamily A member 1)
- CYP51A1 (cytochrome P450 family 51 subfamily A member 1)
- DNAJC15 (DnaJ heat shock protein family (Hsp40) member C15)
- DPM2 (dolichyl-phosphate mannosyltransferase subunit 2, regulatory)
- DPYSL3 (dihydropyrimidinase like 3)
- DR1 (down-regulator of transcription 1)
- ECH1 (enoyl-CoA hydratase 1)
- EDEM3 (ER degradation enhancing alpha-mannosidase like protein 3)
- EIF1B (eukaryotic translation initiation factor 1B)
- EN1 (engrailed homeobox 1)
- EPS8L1 (EPS8 signaling adaptor L1)
- FAM149B1 (family with sequence similarity 149 member B1)
- FRY (FRY microtubule binding protein)
- FZD1 (frizzled class receptor 1)
- GCNT2 (glucosaminyl (N-acetyl) transferase 2 (I blood group))
- GPR107 (G protein-coupled receptor 107)
- GRM5 (glutamate metabotropic receptor 5)
- GTF2E2 (general transcription factor IIE subunit 2)
- GUCA1A (guanylate cyclase activator 1A)
- GULP1 (GULP PTB domain containing engulfment adaptor 1)
- HCK (HCK proto-oncogene, Src family tyrosine kinase)
- HDAC6 (histone deacetylase 6)
- HEATR1 (HEAT repeat containing 1)
- HEMK1 (HemK methyltransferase 1, mitochondrial release factors N(5)-glutamine)
- HNF4G (hepatocyte nuclear factor 4 gamma)
- HNRNPA3 (heterogeneous nuclear ribonucleoprotein A3)
- HNRNPAB (heterogeneous nuclear ribonucleoprotein A/B)
- IER3IP1 (immediate early response 3 interacting protein 1)
- ITGA4 (integrin subunit alpha 4)
- JPT2 (Jupiter microtubule associated homolog 2)
- KAT6A (lysine acetyltransferase 6A)
- KIF2C (kinesin family member 2C)
- LAMB4 (laminin subunit beta 4)
- LAP3 (leucine aminopeptidase 3)
- LINC01565 (long independently transcribed non-coding RNA 1565)
- MYOZ2 (myozenin 2)
- NABP1 (nucleic acid binding protein 1)
- NOS3 (nitric oxide synthase 3)
- NPHP4 (nephrocystin 4)
- NPR1 (natriuretic peptide receptor 1)
- NPTN (neuroplastin)
- NQO2 (N-ribosyldihydronicotinamide:quinone dehydrogenase 2)
- NUSAP1 (nucleolar and spindle associated protein 1)
- OXSR1 (oxidative stress responsive kinase 1)
- PCMT1 (protein-L-isoaspartate (D-aspartate) O-methyltransferase)
- PLEKHM1 (pleckstrin homology and RUN domain containing M1)
- POLR1HASP (POLR1H antisense, pseudogene)
- PPIL2 (peptidylprolyl isomerase like 2)
- PPP1CA (protein phosphatase 1 catalytic subunit alpha)
- PPP2R5B (protein phosphatase 2 regulatory subunit B'beta)
- PPP2R5C (protein phosphatase 2 regulatory subunit B'gamma)
- PRCP (prolylcarboxypeptidase)
- PRNP (prion protein (Kanno blood group))
- PSMA2 (proteasome 20S subunit alpha 2)
- PTGES (prostaglandin E synthase)
- PTMA (prothymosin alpha)
- PTPN18 (protein tyrosine phosphatase non-receptor type 18)
- PTPRF (protein tyrosine phosphatase receptor type F)
- PWP1 (PWP1 homolog, endonuclein)
- RAD50 (RAD50 double strand break repair protein)
- REG1CP (regenerating family member 1 gamma, pseudogene)
- RGL2 (ral guanine nucleotide dissociation stimulator like 2)
- RREB1 (ras responsive element binding protein 1)
- SH3BP5 (SH3 domain binding protein 5)
- SLC26A1 (solute carrier family 26 member 1)
- SLC5A6 (solute carrier family 5 member 6)
- SMYD3 (SET and MYND domain containing 3)
- SPR (sepiapterin reductase)
- STUM (stum, mechanosensory transduction mediator homolog)
- SYK (spleen associated tyrosine kinase)
- TBC1D1 (TBC1 domain family member 1)
- TCERG1 (transcription elongation regulator 1)
- TCP10L3 (t-complex 10 like 3 (pseudogene))
- TMEM59L (transmembrane protein 59 like)
- TMT1A (thiol methyltransferase 1A)
- TRIM13 (tripartite motif containing 13)
- UBE2C (ubiquitin conjugating enzyme E2 C)
- UBQLN2 (ubiquilin 2)
- UTP14A (UTP14A small subunit processome component)
- XBP1 (X-box binding protein 1)
- ZNF16 (zinc finger protein 16)
- ZNF839 (zinc finger protein 839)
- ZNF84 (zinc finger protein 84)
- ZNF93 (zinc finger protein 93)
- ZNHIT1 (zinc finger HIT-type containing 1)
- ZNRF4 (zinc and ring finger 4)
- ZP2 (zona pellucida glycoprotein 2)
- ZRSR2 (zinc finger CCCH-type, RNA binding motif and serine/arginine rich 2)
- ZSCAN12 (zinc finger and SCAN domain containing 12)
- ZYX (zyxin)

Down-regulated or lower (107):
CLPP, COASY, DOCK6, FOXO4, AKR1C1, PGM1, ICAM3, ATF7IP, ABCG1, B3GALT1, BLOC1S1, BAHD1, CD81, GPRC5B, AMT, MISP, PAK6, FUBP1, SUGCT, CASKIN2, USP14, DHRS2, DST, BBIP1, CANT1,
ACTL7A, GSTZ1, GABRR2, IL1B, OAS1, ARNT, CNGB3, B4GALT7, DSP, FST, TMEM109, AMZ2, NPRL2, AGER, GRB14, ADAR, GPRASP3, HESX1, TAT, BLNK, WBP1L, CAT, AHNAK, CLUL1, DLGAP5,
CLN3, PRR5, GAS2L1, EHD1, ANK1, GYPB, TMEM97, COPB2, CPNE6, ADSS2, FLT1, PTK2B, GALNT6, CENPC, AKAP13, HAND2, TSPAN4, RIGI, CPA4, EGR1, FOXO1, EPHB2, EIF1, MAP4K4, AMIGO2,
CDC27, SKIC2, FAM163A, EML3, GABPB1-IT1, GAR1, H3C7, ADH5, MIIP, CORT, FGF18, CIB2, XPNPEP3, ARHGAP15, SATB1, DDX47, ACSL5, FAM174B, BIRC3, HFE, RARB, BNC2, HLA-DRA, PIK3R4, DNAJC12,
CHD3, FOXG1, AKAP17A, NOSIP, SNHG20, ELK4, DYNLL1
